# BD-32-GI59_0.01uM

Organism: Homo sapiens
Source: Harmonizome dataset NIBR DRUG-seq U2OS MoA Box Gene Expression Profiles
Set type: drug perturbation
Association: gene-drug perturbation associations by differential expression of gene following drug perturbation
Measurement: gene expression by RNA-seq

Dose=0.01uM, 2-[1-[3,5-Di(propan-2-yloxy)phenyl]-3-ethyl-7-methoxyisoquinolin-6-yl]oxyethanol, Phosphodiesterase IV Inhibitors targeting PDE4A, PDE4B, PDE4D (Novartis, 9954871)

Increased expression (22):
RPL31 RPLP2 FAU UQCRQ ATP5F1E TMSB10 RPS9 ATP5MF C19orf33 RPL23 UBA52 UQCR10 RPL19 NDUFA6 ANXA2 RPS17 PHPT1 RPLP1 NDUFB2 UBL5 UQCR11 RPS27

Decreased expression (2):
- AFTPH (aftiphilin)
- PKM (pyruvate kinase M1/2)

Link: https://pubchem.ncbi.nlm.nih.gov/compound/9954871
